BF-03-RM76_1uM
Homo sapiens, Harmonizome dataset NIBR DRUG-seq U2OS MoA Box Gene Expression Profiles

Dose=1uM, N-[4-[(4-ethylpiperazin-1-yl)methyl]-3-(trifluoromethyl)phenyl]-4-methyl-3-[[methyl(7H-pyrrolo[2,3-d]pyrimidin-4-yl)carbamoyl]amino]benzamide, Angiogenesis Inhibitors;Bcr-Abl Kinase Inhibitors;Inhibitors of Signal Transduction Pathways;Flt3 (FLK2/STK1) Inhibitors;FGFR3 Inhibitors targeting ABL1, BCR, FGFR3, FLT3, ABL2 (Novartis, 16085322)

Link: https://pubchem.ncbi.nlm.nih.gov/compound/16085322
Set type: drug perturbation
Association: gene-drug perturbation associations by differential expression of gene following drug perturbation
Measurement: gene expression by RNA-seq

Increased expression (57):
LARP6, EIF4EBP1, TRIB3, UPP1, KRT34, SUN3, PHGDH, ATF4, NUPR1, OCIAD2, TSC22D3, CHAC1, DDIT4, C19orf33, BLVRB, RPLP2, SQSTM1, RPS15, DHRS3, SLC3A2, RPL36, DISP3, GPT2, CEBPB, CLMB,
TMEM255B, SLC1A5, RHOB, FKBP9, ASS1, MT2A, ECI1, SYTL1, EIF1, BEX2, TSPO, NDUFB7, FUT1, LAMA1, SLC1A4, PHC2, CSRP1, CALCB, LCN2, INSC, ALOX5AP, RPL28, CST7, PCK2, MINDY4,
PYCR1, TENM4, ARPC1B, NDUFA3, KLF2, RPL15, RAB32

Decreased expression (71):
ANXA2, JPT1, SDF2L1, GLS2, BMP4, MAGED1, TGFBI, ORC3, TPM1, DHRS2, HAPLN1, PRDX1, RRM2, CLPTM1L, TGM2, VCP, L1CAM, CRYAB, WNT11, ESPL1, TUBB4B, CCNE1, TUBB, UBE2C, F2R,
CAPRIN1, EIF4E2, TACC3, HSP90AB1, XRCC6, HDGF, PRAME, FDFT1, TPI1, HNRNPD, HMGCS1, PDXK, HNRNPA2B1, GAS6, ID1, ANAPC5, TICRR, RRP36, TIMELESS, SNX5, CXCL14, MTCH1, TMSB4X, CSE1L, NDUFS2,
DNAJC5, HSPA1A, SUMO2, DNAJA1, PFDN1, MTHFD1, SH3D19, PGK1, KRT75, CAV1, USP48, HNRNPC, HNRNPDL, CLTA, PHLDA1, MRPL41, TRIM32, LMBR1, HBP1, HTR1D, POLA2
